Organism: Rattus norvegicus
Source: Enrichr library DrugMatrix
Set type: genes differentially expressed in rat or human cells and tissues after a compound
Resource: https://ntp.niehs.nih.gov/drugmatrix/

Up-regulated or higher (330):
Prr13 Pitpnb Prdx1 Adam15 Hmox1 Sert1 Tmem223 Bpgm Prph RT1-Da B3GNT1 Gstp1 Capg Khk C1qc Wdr83os Hbs1l Anapc15 Ptp4a3 Polr2g Fam89b Lsm8 Mrpl45 S100a9 Atg16l1
Nme2 Psmc1 Samd9 Utp3 Sumo3 Eif3g Park7 Ifit3 Ybx3 Sh3bgrl3 Irf9 Dpp7 Cisd1 Cln6 Gss Shisa5 Srm Med25 Grn Hspe1 Psmb9 Triobp Tmed9 Rbm8a Cops9
Hnrnpm C1qb Rnasel Tnpo3 Rps3a Itm2c Fcmr Oas1k Smpd1 Coxfa4l3 Fam120a LOC120101643 Helz2 Timm13 Fip1l1 Jak3 Nsa2 Ifngr1 Mrpl28 Pus1 Psmd13 Cotl1 Flna Hspa8 Rps8
Yrdc Pitpnm1 Stat3 Tpt1 Pgk1 Odc1 Pgam1 Lyar Erp29 Tap1 Mesd Cmss1 Fcgrt Selenow Gmfg Rnpep Arrb2 Lamp1 RGD1309362 Col9a2 Lsp1 Akap17a Penk Gpsm3 Emc10
Tcof1 Aif1 Ypel3 Rassf5 Alas2 Ppp1r18 Lypla2 Gda Cox14 Gusb Cwc27 Ehd1 Zdhhc16 Rcor1 Prelid1 C1qa Tnip1 Arhgap45 Alox15 Micos10 Emg1 Usp18 RT1-DMb Dnajc15 Ndufaf8
Smco4 Fabp4 Ptpn7 Papss1 Nkg7 Itpa Sms Cox17 Rnf10 Mgst1 Ostf1 Id1 Mrpl17 Psme2 Copz1 Dhrs1 Hdgfl2 Pdlim1 Septin9 Dohh Fkbp11 Pgls Ppie Mvd Oasl
Stat2 Nedd8 Lyl1 Fbl Mtarc2 Vim Anapc11 Nomo1 Irf7 Rfc1 Ptpn6 Rps17 Stk10 Mpp1 Lsm5 RGD1561181 Pip4k2a Prg2 Wbp1l Ndufa5 Mogs Ube2l6 Ints14 Psmc2 Ciapin1
Ndufb7 Sdf2l1 Cd74 ARD1 Rnf114 Thoc5 Trappc2l Psme1 Emc6 Amfr Tyrobp Prps1 Lamtor1 Furin Nap1l4 Col10a1 Atp5mc3 Usf2 Trim35 Ndufb8 Txn1 Trim27 Orm1 Rpl21 Sae1
Etfb Hddc2 LOC100910973 Chd3 Ubqln4 Eef1b2 Bloc1s2 Macroh2a1 Cops4 Actl6a Cmtr1 Tcp1 Mgmt Sdhb Git2 Septin1 Psmb3 Rexo2 Msrb1 Ccdc12 Atp6v0b Bnip3l Sp110 Isca1 Fam98a
Fcgr3a Atp5mc2 Vdac2 Phpt1 Rps15 Tor1aip1 Sf3b2 Txnip Fth1 Pts Gpnmb Nlgn2 Mkrn1 Coro1b Chst10 Cuta Jchain Trnt1 Slc7a7 Nsun2 Mif Exosc4 Ccl6 Cdv3l1 Cope
Plac8 Mbd3 Cib1 Atp5mc1 Ctnnbl1 Atp13a1 Rab11a Psma5 Etnk1 Tmem134 C1qbp Timm10 Psmg1 Slpi Ripk3 Clec4a3 Cnp Psmb10 Pum3 Cma1 Tmem147 Akr1a1 Rsl1d1 Psmd4 Cox18
Manf Polr2i Osgep Pglyrp1 Ubald1 Prf1 Rsad2 Fcna Pmvk Fbxw5 Tmem97 Rpl32 Hspa5 Ola1 Gar1 Dnase1l3 Samm50 Dennd4b Ap2m1 Pik3cd Cdk11bl1 Tmem256 Ldha Atp5po LOC366772
Ndufa3 Sptlc1 Mmp14 Nudt16l1 Usp3 Selenoh Eif2s1 Polr1h Creld2 Srgn Ppa1 Gjd2 Mgat3 Cog2 Dnpep Arrdc1 Clpp Arhgef3 Phb2 Tmem50a Ahcy Zfp36l1 Anp32a Trex1 Arap1
Rgs2 Psmd2 Bach1 Unc93b1 Glul

Down-regulated or lower (270):
Tcp11l2, Cnppd1, Memo1, Cenpt, Incenp, Uba2, Fhl1, Swi5, Slc16a1, Prc1, Racgap1, Rpl23, C17h6orf62-ps1, Zfc3h1, Dut, Tarbp2, Cxxc5, Anxa1, Dstn, Tacr1, Cd53, Rb1, Hmbs, Xpo7, Cltc,
Acyp1, Maf1, Glcci1, Tmpo, Sdcbp, Nfe2, Rpl10, Septin5, Akt2, Dek, Ywhah, Als2cl, Rack1, Acta2, Ndel1, Csrp1, Mrpl53, Ddx6, Sec11a, Carhsp1, Hk1, Rab11b, Ldhal1, Rpl29, Kel,
Cdc25b, Hemgn, Cndp1, Mcm4, Abcb10, Prr14, Cdk1, Haus4, Usp32, Cks2, Sike1, Katnbl1, Kifc1, Stradb, Emb, Atp5pb, Gypc, Taf4, Snw1, Ccni, F5, Hp1bp3, Phf2, Cdca4, Chtopl1,
Ucp2, Dlgap5, Tjap1, Rpsa, Atp2b1, Top1, Nup153, Ptpa, Pnrc2, Sephs1, Tacc3, Hopx, Copa, H2ax, Nudt4, Cmpk1, Zfyve21, Cd36, Mau2, Bst1, Dock8, Lcp1, Ceacam1, Kcna2, Lbr,
Puf60, Vps51, Adora3, Lig1, Prpf39, Selenop, Cd44, S100a4, Akap12, H2az2, Rps11, Hmgb2, Ibsp, Gdi2, Nedd4, Rrm1, Pum2, Trak2, Rmnd5a, Vwf, Mknk1, Minpp1, Resf1, Prdx2, Rpl12,
Stmn1, Cpeb4, P4hb, Rbm3, Mpst, Prpf38b, Slc38a2, Nnt, Hnrnpa1, Fgl2, Bcas2, Mmp9, Slc7a9, LOC120102456, Zfp36l2, Cbln2, Hmgb1, Fermt3, Fech, Farsb, Cdkn2c, Srsf5, Dusp7, Vdac3, Ankrd13c,
Kcnn4, Trir, LOC685548, Cyb5a, Zfand6, Pcbp1, Nmnat3, Fam111a, Lig4, Mier1, Sltm, Kat2b, Gclc, Nek9, Eif5, Snrpb, Srsf11, Popdc2, Ptpn11, Raly, Ppp1cb, Sparc, Hnrnpf, Ppp1r9b, Dhrs11,
Cdc45, Gpcpd1, Ca2, Fem1b, Tpm4, Ccna2, Rasa3, Lyz2, Tmed2, Fn3k, Hectd1, Dnajc9, Fam174a, Urod, Pck2, Ypel4, Nxt1, Tubb4b, Tln1, Abcb6, Anp32e, RGD1564906, Nptxr, Alad, Ncapd2,
Ctbp1, Stk38, Igfbp5, Rps19, Asxl1, Ogt, Fam76a, Mki67, Gsta2, Taldo1, Rnasek, Dot1l, Nedd4l, Tnfsf13, Cul3, Nop53, Slc30a9, Btg2, Usp7, Tspan8, Marchf6, Rnf139, Pcna, Pip5k1b, Tubb5,
Usp33, Tardbp, Rpl10a, Mrps5, Rps7-ps20, Pecr, Arhgap11a, Atp1b3, Hipk1, Dazap1, Hp, Mybl2, Wbp2, Mxd3, Dennd5a, Clk3, Asns, Myh9, Hmga2, Cert1, Calm2, Gadd45a, Ranbp9, Cd48, Tfrc,
Cdc50a, Tagln2, Rpl6, Tmem14c, Pabir1, Serf2, Ppp1cc, Pklr, Uhrf2, Cavin2, Rps20, Selenof, Atad2, Rbm39, Ubqln1, Cxcl12, Rab6a, Arf5, Cs, Pan3

Gene list: Podophyllotoxin-4 mg/kg in Corn Oil-Rat-Bone marrow-1d
